# BRD-U32365159_-666_VCAP_24.0_h_10.0_um

Organism: Homo sapiens
Source: Harmonizome dataset LINCS L1000 CMAP Signatures of Differentially Expressed Genes for Small Molecules
Set type: small molecule perturbation
Association: gene-small molecule associations by differential expression of gene following small molecule perturbation
Measurement: gene expression by L1000 assay

Increased expression (31):
FKBP1B RTN4 LTF ADRB2 VAT1 DHRS3 BLNK ATF5 PTGER3 CHI3L2 MSMB ADM CXCL5 IRAG2 TNFSF10 ISG20 CKAP4 ZSCAN18 DDIT4 SFRP1 TMEM47 NEU1 GLRX ZFP36L2 SERPINA3
HOMER2 TFF1 KLF6 GREM1 TUBB2A EVI2A

Decreased expression (52):
HMGB2, HPRT1, SPRY2, ST7, PRPS2, TACC3, FLRT2, CCNB2, TACSTD2, PLK1, PBK, CENPF, IGFBP7, KDM5D, ZNF185, TOP2A, LSM14A, LIMCH1, CLU, PTGDS, DLGAP5, MTUS1, NMU, PAICS, NUSAP1,
COL4A3, MAGEA3, HMMR, TSPAN4, KIF20A, CDK4, CENPE, CDKN3, PCNA, KIF2C, CDK1, BIRC5, PCLAF, MET, SORL1, CCNA2, PRC1, SMC4, CXCL14, 1060P11.3, PTTG1, COL3A1, NR2F1, TPX2, G3BP1,
HOXA10, UBE2C
